Set: BRD-K61105081_-666_MCF7_6.0_h_10.0_um
Species: Homo sapiens
Database: Harmonizome dataset LINCS L1000 CMAP Signatures of Differentially Expressed Genes for Small Molecules
Set type: small molecule perturbation
Association: gene-small molecule associations by differential expression of gene following small molecule perturbation
Measurement: gene expression by L1000 assay

Increased expression (80):
- TNFAIP2 (TNF alpha induced protein 2)
- PLIN2 (perilipin 2)
- DCN (decorin)
- TRIB2 (tribbles pseudokinase 2)
- CBR3 (carbonyl reductase 3)
- VCAM1 (vascular cell adhesion molecule 1)
- C3AR1 (complement C3a receptor 1)
- LXN (latexin)
- DMXL2 (Dmx like 2)
- MSN (moesin)
- PTGIS (prostaglandin I2 synthase)
- CD200 (CD200 molecule)
- ABCG2 (ATP binding cassette subfamily G member 2 (JR blood group))
- MLLT11 (MLLT11 transcription factor 7 cofactor)
- PRKAR2B (protein kinase cAMP-dependent type II regulatory subunit beta)
- SLC25A14 (solute carrier family 25 member 14)
- TBX3 (T-box transcription factor 3)
- VTCN1 (V-set domain containing T cell activation inhibitor 1)
- KRT23 (keratin 23)
- CXCL6 (C-X-C motif chemokine ligand 6)
- FTH1 (ferritin heavy chain 1)
- EAF2 (ELL associated factor 2)
- EIF5A (eukaryotic translation initiation factor 5A)
- MMP7 (matrix metallopeptidase 7)
- GDF15 (growth differentiation factor 15)
- SNAI2 (snail family transcriptional repressor 2)
- ADGRF5 (adhesion G protein-coupled receptor F5)
- RBP1 (retinol binding protein 1)
- CHST15 (carbohydrate sulfotransferase 15)
- MMD (monocyte to macrophage differentiation associated)
- ESR1 (estrogen receptor 1)
- HMOX1 (heme oxygenase 1)
- SAT1 (spermidine/spermine N1-acetyltransferase 1)
- GUCY1A1 (guanylate cyclase 1 soluble subunit alpha 1)
- PLAT (plasminogen activator, tissue type)
- PFKM (phosphofructokinase, muscle)
- NPTX2 (neuronal pentraxin 2)
- FADS1 (fatty acid desaturase 1)
- RARRES1 (retinoic acid receptor responder 1)
- CPB1 (carboxypeptidase B1)
- MCTP1 (multiple C2 and transmembrane domain containing 1)
- OSBPL10 (oxysterol binding protein like 10)
- FABP4 (fatty acid binding protein 4)
- TFPI2 (tissue factor pathway inhibitor 2)
- RIPOR2 (RHO family interacting cell polarization regulator 2)
- SLC39A8 (solute carrier family 39 member 8)
- CRABP2 (cellular retinoic acid binding protein 2)
- IER3 (immediate early response 3)
- PRAME (PRAME nuclear receptor transcriptional regulator)
- IFIT1 (interferon induced protein with tetratricopeptide repeats 1)
- ROBO1 (roundabout guidance receptor 1)
- QPRT (quinolinate phosphoribosyltransferase)
- COLEC12 (collectin subfamily member 12)
- TM4SF1 (transmembrane 4 L six family member 1)
- TPBG (trophoblast glycoprotein)
- NTS (neurotensin)
- CXCL5 (C-X-C motif chemokine ligand 5)
- HLA-DQA1 (major histocompatibility complex, class II, DQ alpha 1)
- CTSZ (cathepsin Z)
- EDNRB (endothelin receptor type B)
- ARID5B (AT-rich interaction domain 5B)
- ABCC4 (ATP binding cassette subfamily C member 4 (PEL blood group))
- CXCL14 (C-X-C motif chemokine ligand 14)
- DNAJC12 (DnaJ heat shock protein family (Hsp40) member C12)
- SLC2A10 (solute carrier family 2 member 10)
- CRABP1 (cellular retinoic acid binding protein 1)
- CEP15 (centrosomal protein 15)
- ADGRL4 (adhesion G protein-coupled receptor L4)
- PBX1 (PBX homeobox 1)
- CHI3L1 (chitinase 3 like 1)
- NES (nestin)
- DRAM1 (DNA damage regulated autophagy modulator 1)
- RFX5 (regulatory factor X5)
- MARCKSL1 (MARCKS like 1)
- AP1S2 (adaptor related protein complex 1 subunit sigma 2)
- CA12 (carbonic anhydrase 12)
- SALL2 (spalt like transcription factor 2)
- S100A8 (S100 calcium binding protein A8)
- VAV3 (vav guanine nucleotide exchange factor 3)
- TSPAN13 (tetraspanin 13)

Decreased expression (25):
- 1060P11.3
- AGT (angiotensinogen)
- ASS1 (argininosuccinate synthase 1)
- BLCAP (BLCAP apoptosis inducing factor)
- CES1 (carboxylesterase 1)
- CLU (clusterin)
- COL5A2 (collagen type V alpha 2 chain)
- DSP (desmoplakin)
- F3 (coagulation factor III, tissue factor)
- FLRT3 (fibronectin leucine rich transmembrane protein 3)
- GRWD1 (glutamate rich WD repeat containing 1)
- H3-3B (H3.3 histone B)
- IGHM (immunoglobulin heavy constant mu)
- IGKV1-5 (immunoglobulin kappa variable 1-5)
- IGKV4-1 (immunoglobulin kappa variable 4-1)
- ITGB4 (integrin subunit beta 4)
- KLF4 (KLF transcription factor 4)
- LLGL2 (LLGL scribble cell polarity complex component 2)
- MSLN (mesothelin)
- NUP85 (nucleoporin 85)
- PDGFA (platelet derived growth factor subunit A)
- RNH1 (ribonuclease/angiogenin inhibitor 1)
- RRP12 (ribosomal RNA processing 12 homolog)
- RRS1 (regulator of ribosome synthesis 1)
- TTN (titin)
